Gene list: TIMP2
Organism: Homo sapiens
Source: Harmonizome dataset CM4AI KOLF21J CRISPRi Gene Perturbation Atlas
Set type: gene perturbation
Association: gene-gene perturbation associations by differential expression of gene A following perturbation of gene B
Measurement: gene expression by RNA-seq
TIMP metallopeptidase inhibitor 2. This gene is a member of the TIMP gene family. The proteins encoded by this gene family are natural inhibitors of the matrix metalloproteinases, a group of peptidases involved in degradation of the extracellular matrix. In addition to an inhibitory role against metalloproteinases, the encoded protein has a unique role among TIMP family members in its ability to directly suppress the proliferation of endothelial cells. As a result, the encoded protein may be critical to the maintenance of tissue homeostasis by suppressing the proliferation of quiescent tissues in response to angiogenic factors, and by inhibiting protease activity in tissues undergoing remodelling of the extracellular matrix. [provided by RefSeq, Jul 2008] (NCBI Entrez Gene Database, 7077)

Increased expression (193):
ZNF703 SYCP2 SLC7A9 USP26 GIPR SMIM17 PLEKHS1 KLHL32 PRODH2 OR2AG2 LGALS12 TSHZ1 PVRIG MPL EBI3 OR2A25 TEX53 TLR2 ADGRG1 NKX2-4 GLYAT AKR1C2 FPR2 ADGRE1 FAM167A
PGA3 KLF17 PEAR1 OR10A5 CXorf65 LGALS4 IL2RA HBZ NPIPA8 EDDM3A USP50 CACNG1 PCDH8 MYOM3 ADAD2 FLI1 SIGLEC1 OLIG2 C6orf58 PAX5 RSPO3 NME7 ZAP70 OASL ESM1
TRPC7 CMA1 AVPR1A FYB1 CCN5 CFAP141 H3-4 MAJIN STPG3 CPHXL GLYATL1B CIBAR2 H3C14 H3C13 MDFIC2 RPS21-DT FAM240A CFH CYLC2 MYEOV SH3PXD2A CD79A CBLN2 SLC45A2 KLRF1
S100P NR0B1 CELA2A SASH3 ADPRH GDF9 DYNAP HTR3C SRP72 UGT2B7 IMPG1 MIOX GNG14 STK36 KLF2 DHH IL17REL RGCC CLEC4D HRCT1 P2RX1 TEX12 CLEC7A SCGB1A1 MOB3C
CHIT1 SCNN1B LRRC46 LRRC43 COX7B2 RPL8 LCN8 NANOGNB CYSLTR1 TNP2 PTGIR C16orf78 ADORA3 LRTM2 HTATIP2 MR1 WNT7B DMTN PDCD1LG2 SLITRK1 HOXA7 NRGN OR6B3 PITX1 LMX1A
SFTA2 GOLGA8T SPDEF DHRS9 CYP17A1 LRRC24 KCNU1 AOC1 GTF2A2 OR14A2 FUT5 FCRLB CA5A GPR149 SERPINB2 TTC36 KCNA1 HEPACAM LAMB3 CILP MMP12 ZNF696 DSC2 CLUL1 FAM222A
PDCL3 TNNI3 NUDT9 RAB35 WDR47 RO60 UQCR10 CD34 TUBB1 C19orf47 TMEM45B ADPRS YAE1 NGF TMEM179B OR6A2 SUPT6H MRGBP C10orf105 USP6 MYC AMDHD2 PDP2 INSIG2 MRPL15
CPNE1 HMOX2 RBP5 SNAP47 PHB2 SEC31A PWWP2B ANK1 RNPEP FLVCR1 ZNF879 CFAP126 ZNF90 ZXDC KRTCAP2 TDG SLC26A7 RCAN1

Decreased expression (97):
- CDH26 (cadherin 26)
- CCDC181 (coiled-coil domain containing 181)
- OR10AG1 (olfactory receptor family 10 subfamily AG member 1)
- GNA13 (G protein subunit alpha 13)
- CCDC40 (coiled-coil domain 40 molecular ruler complex subunit)
- KNTC1 (kinetochore associated 1)
- PRH1-TAS2R14 (PRH1-TAS2R14 readthrough)
- C12orf42 (chromosome 12 open reading frame 42)
- HLA-G (major histocompatibility complex, class I, G)
- SPRING1 (SREBF pathway regulator in golgi 1)
- DPH6 (diphthamine biosynthesis 6)
- LRRC37A (leucine rich repeat containing 37A)
- TBX6 (T-box transcription factor 6)
- XKR5 (XK related 5)
- NT5E (5'-nucleotidase ecto)
- SMIM36 (small integral membrane protein 36)
- OPRK1 (opioid receptor kappa 1)
- GARIN2 (golgi associated RAB2 interactor family member 2)
- TMEM272 (transmembrane protein 272)
- CBLN1 (cerebellin 1 precursor)
- SLC9A7 (solute carrier family 9 member A7)
- ZNF324B (zinc finger protein 324B)
- CFAP45 (cilia and flagella associated protein 45)
- ANGPTL3 (angiopoietin like 3)
- SLC35D3 (solute carrier family 35 member D3)
- C17orf78 (chromosome 17 open reading frame 78)
- CPED1 (cadherin like and PC-esterase domain containing 1)
- NPNT (nephronectin)
- NDRG1 (N-myc downstream regulated 1)
- GCKR (glucokinase regulator)
- PARP8 (poly(ADP-ribose) polymerase family member 8)
- DLX4 (distal-less homeobox 4)
- TNFRSF6B (TNF receptor superfamily member 6b)
- BTLA (B and T lymphocyte associated)
- TMPRSS11D (transmembrane serine protease 11D)
- TIMM50 (translocase of inner mitochondrial membrane 50)
- PCDHGB1 (protocadherin gamma subfamily B, 1)
- CCL25 (C-C motif chemokine ligand 25)
- KCNK9 (potassium two pore domain channel subfamily K member 9)
- CARMIL3 (capping protein regulator and myosin 1 linker 3)
- DENND1A (DENN domain containing 1A)
- ENTPD8 (ectonucleoside triphosphate diphosphohydrolase 8)
- PCDHGA7 (protocadherin gamma subfamily A, 7)
- IFNL4 (interferon lambda 4 (gene/pseudogene))
- DCAF12L2 (DDB1 and CUL4 associated factor 12 like 2)
- CD177 (CD177 molecule)
- FGF17 (fibroblast growth factor 17)
- FZD1 (frizzled class receptor 1)
- RIN1 (Ras and Rab interactor 1)
- RAD9B (RAD9 checkpoint clamp component B)
- CALML6 (calmodulin like 6)
- NMBR (neuromedin B receptor)
- SLC35D4 (solute carrier family 35 member D4)
- LMBR1 (limb development membrane protein 1)
- TIMP2 (TIMP metallopeptidase inhibitor 2)
- DCP1A (decapping mRNA 1A)
- PDS5B (PDS5 cohesin associated factor B)
- TIMM29 (translocase of inner mitochondrial membrane 29)
- ELP5 (elongator acetyltransferase complex subunit 5)
- CDR2L (cerebellar degeneration related protein 2 like)
- RPS4X (ribosomal protein S4 X-linked)
- NR3C2 (nuclear receptor subfamily 3 group C member 2)
- DCAF16 (DDB1 and CUL4 associated factor 16)
- FAT3 (FAT atypical cadherin 3)
- FOXM1 (forkhead box M1)
- ING1 (inhibitor of growth family member 1)
- FLNA (filamin A)
- FLT3LG (fms related receptor tyrosine kinase 3 ligand)
- CAND2 (cullin associated and neddylation dissociated 2 (putative))
- SRSF9 (serine and arginine rich splicing factor 9)
- EGFL6 (EGF like domain multiple 6)
- EIF4E (eukaryotic translation initiation factor 4E)
- DOK6 (docking protein 6)
- BICRAL (BICRA like chromatin remodeling complex associated protein)
- SCAP (SREBF chaperone)
- CD79B (CD79b molecule)
- SLC44A5 (solute carrier family 44 member 5)
- STARD10 (StAR related lipid transfer domain containing 10)
- COP1 (COP1 E3 ubiquitin ligase)
- TZMP1 (transition zone microprotein 1)
- CASP8 (caspase 8)
- PLAAT1 (phospholipase A and acyltransferase 1)
- SLC51A (solute carrier family 51 member A)
- TMEM61 (transmembrane protein 61)
- ECT2L (epithelial cell transforming 2 like)
- KBTBD12 (kelch repeat and BTB domain containing 12)
- ZFP36L1 (ZFP36 like 1 zinc finger CCCH-type)
- DMD (dystrophin)
- SNRNP200 (small nuclear ribonucleoprotein U5 subunit 200)
- RAB10 (RAB10, member RAS oncogene family)
- SLC25A4 (solute carrier family 25 member 4)
- CRIP2 (cysteine rich protein 2)
- PIF1 (PIF1 5'-to-3' DNA helicase)
- FNBP1 (formin binding protein 1)
- DNAH3 (dynein axonemal heavy chain 3)
- TPTE2 (transmembrane phosphoinositide 3-phosphatase and tensin homolog 2)
- EFCAB5 (EF-hand calcium binding domain 5)
